# AR (DataSet_03_007)

Organism: Homo sapiens
Source: KnockTF
Method: differential expression after knockdown or knockout of a transcription factor or cofactor; direction is not given

Most changed genes, in the source's order (500):
SCUBE2, CCN3, GPAT3, AR, GC, PMEPA1, UGT2B17, AMIGO2, BAMBI, CYP1B1, FZD7, PTGER2, NRIP3, GRAMD1C, NPY, SATB1, DNASE2B, SCGB1D2, SLC45A3, MMP10, GHR, GREM1, HSD17B6, SELENBP1, USP51,
B3GALT5, HPGD, ADRA2A, FAM111B, ERP27, DTL, LASP1, ABCG1, CDC6, HOMER1, GCG, ST6GALNAC1, AGTR1, MCM10, NAP1L3, OPTN, PEG10, ZNF367, HS3ST3B1, NAALAD2, LTF, CFAP69, ATP8B4, IHH, TNFSF10,
PF4V1, ARHGEF26, APOD, ENDOD1, SYTL2, LRRTM4, OPRK1, TP53TG1, GINS3, ARHGEF3, SLC27A6, CDH3, CDC45, UHRF1, FREM2, BLM, KCTD12, SAMD5, LGI1, PLK2, IMPA2, MASTL, PTGR1, LPL, LRRN3,
DPP4, SESN1, IGFBP3, EXO1, WDR76, NINL, NPY6RP, FEN1, CCNE2, H2BC4, SLC25A18, HABP2, ORAI3, YAP1, PRIM1, AOX1, CCNG2, ELAVL2, NEFH, NEURL3, RBMS1, MCM5, NR4A2, GALNT7, GPR85,
MAOA, CDH10, KLK2, PLPP3, MBOAT1, DSEL, SHH, NUCB1, BMX, MCM7, LRRC31, RNF128, MCM2, LIX1, GLRX2, VAV3, CROT, ERG, POPDC3, XDH, KLF5, SLC2A10, E2F8, MCM3, UBE2T,
WDHD1, FBLN2, POP1, KIF22, GIMAP2, PREX1, ATAD5, ORC1, STEAP1, NPR3, MYBL2, BMF, ESRRG, SLPI, POLE2, UBE2L6, FAM149A, TMEFF2, ATAD2, YPEL5, LIPG, ABCA1, HES4, DONSON, TRIP13,
MCM4, RAB3B, UGT2B4, LDAF1, CDC25A, LRP10, TSPAN7, IRF6, ASB9, BLNK, TSPAN8, NTS, RAD54L, PXDN, GPR137B, NR2C2AP, MPP1, DNA2, YPEL3, SNPH, CCDC83, TEX15, GDPD1, MBOAT2, PPFIA2,
DDC, BMPR1B, KBTBD8, HOMER2, LXN, CDH17, P2RY1, TNFSF15, SLC24A2, ENPP5, CEP15, AEN, PKP1, TMC5, ARG2, CENPM, CCDC160, PLA2G2A, TK1, POLD4, PTGS1, ANKRD29, TEX11, BRCA1, LRRN1,
H2AC6, CHRNA5, RRM2, SH3BP5, CDKN1C, TMTC2, WNT5A, RAD51, IFRD1, GRB10, TUBG1, CTSH, NEMP1, MAGEH1, BROX, KIF15, KLHL24, ZYG11A, HAUS7, H1-4, CHEK1, ZBTB16, SGMS1, AKR1C3, FOLH1B,
TNNI3K, SLFN13, FOXO3, NMI, VRK1, GINS1, TUBB6, SORL1, SDF2L1, TUBB2A, CCDC28A, CDC42EP3, EPHX4, RARRES1, RSPH1, KIF13B, SCG5, DDIT4, PNP, KALRN, TMEM45A, NAPEPLD, TIMP2, TUBA4A, RASSF6,
ERCC6L, NCAPH, TSPAN31, BACH2, AADAT, ASF1B, TTC12, EIF4EBP1, QPCT, ZNF480, CRTAM, FYN, TIPIN, SIDT1, LRP11, LYPD6B, TAPBPL, EZH2, FRK, CCNH, POLR3GL, ZNF165, LOC728392, BTG2, FAAH2,
SDC4, PNPT1, CENPN, RNASEH2A, KIF21B, DHFR, PLPPR4, DIRAS2, ADM, MMP28, RASSF2, DACH1, LITAF, PMAIP1, HELLS, HMGCS1, PEX10, LHX2, DEGS2, TSHZ1, TUBB, NXT1, RILPL2, ENHO, CCT6A,
LUM, AGR3, RALBP1, LYAR, PSMB9, CHEK2, CALHM2, MYLK, RFC5, CDCA7, CBLB, FBXL2, SGK1, ARRDC3, CDCA5, KBTBD3, ADAMTS3, MNS1, UTP4, TCF19, IRF9, LPIN2, PLA1A, DRAM1, SAMTOR,
GJB2, MCM6, EFNB2, KLK3, CHGB, NECTIN3, ACSL5, MCC, YPEL2, BRCA2, RAD51AP1, CDT1, SPOCK1, IRS1, ZBTB8B, SDC1, SOSTDC1, LIG1, FAM43A, MAFF, CCNDBP1, NR3C2, PRPS1, RAD54B, STON1,
BACE2, SIPA1L2, FOSL2, MTFP1, TNFRSF10A, TM7SF2, SCGN, CCDC86, MRTO4, ZWINT, PCNA, SP110, CDK2, MAFB, PGM2L1, TOE1, STARD4, CPAMD8, CCDC137, SYTL5, CDCA4, ZWILCH, TMEM154, UGT8, NFKBIZ,
FANCI, PCMTD1, CD14, MDC1, FLRT3, SKA3, DCLK1, SLC10A4, NCOA3, MCOLN2, NEIL3, BTN3A3, RFX6, LTBP1, FGL1, ACAT2, SYT4, NPTX2, PINK1, LMNB1, PNMA1, SPINK1, SPC25, RCAN3, MSH2,
ORC6, PSMC3IP, BRIP1, TOX, MFSD6, RFC4, HAUS8, LRP8, RFC2, PPM1M, CD320, MAGOHB, FSTL1, CRIM1, OSCP1, PBXIP1, SLC25A19, POLD1, ERRFI1, SACK1D, FRMD6, TMEM79, SNX3, HK2, IGBP1,
NCAPG, MAK16, ANXA3, TLCD1, DENND4C, C1orf226, SOX9, SCN4B, CLU, MACIR, EEIG2, ZNF658, SLC27A2, RFWD3, BEX2, PSME3, FLAD1, DNAAF9, HERC5, CDCA7L, ZBTB10, MTHFD1, TIMP4, C5orf34, DPY19L2P2,
MANF, MND1, ZDHHC23, SUV39H2, MAD2L1, LETMD1, ID1, SRPRB, SAT1, KCNG3, CLGN, DPH2, INSIG2, TUBB3, HES1, GRN, C11orf96, MRPL17, PTGER4, DENND5A, PAK1IP1, CHAF1B, RIPK2, RCAN2, CDK1,
SLC35F2, C4orf46, MAP7D2, CTSF, TP53INP2, REEP1, SERINC5, RRP9, BAZ1A, ALCAM, GMNN, MELK, HOXB13, ANKRD50, KNTC1, GRHL3, CENPW, NET1, PAPSS1, PRRT3, CENPQ, DYNC2I2, CCNA2, PEG3, BEX4
